# BE-07-XF09_1uM

Organism: Homo sapiens
Source: Harmonizome dataset NIBR DRUG-seq U2OS MoA Box Gene Expression Profiles
Set type: drug perturbation
Association: gene-drug perturbation associations by differential expression of gene following drug perturbation
Measurement: gene expression by RNA-seq

Dose=1uM, Neurotensin(8-13), Neurotensin Agonists targeting SORT1, NTSR2 (Novartis, 5311318)

Increased expression (52):
- TMEM258 (transmembrane protein 258)
- GNAS (GNAS complex locus)
- CRYAB (crystallin alpha B)
- FAU (FAU ubiquitin like and ribosomal protein S30 fusion)
- HDAC5 (histone deacetylase 5)
- UBA52 (ubiquitin A-52 residue ribosomal protein fusion product 1)
- MYL2 (myosin light chain 2)
- RPLP2 (ribosomal protein lateral stalk subunit P2)
- RPS11 (ribosomal protein S11)
- SSR4 (signal sequence receptor subunit 4)
- RPL28 (ribosomal protein L28)
- POLR2L (RNA polymerase II, I and III subunit L)
- RPS4X (ribosomal protein S4 X-linked)
- COX7C (cytochrome c oxidase subunit 7C)
- ATP6V0B (ATPase H+ transporting V0 subunit b)
- C12orf57 (chromosome 12 open reading frame 57)
- TMSB10 (thymosin beta 10)
- RPS5 (ribosomal protein S5)
- C19orf33 (chromosome 19 open reading frame 33)
- LSM7 (LSM7 homolog, U6 small nuclear RNA and mRNA degradation associated)
- SNRPD2 (small nuclear ribonucleoprotein D2 polypeptide)
- ELOB (elongin B)
- APRT (adenine phosphoribosyltransferase)
- LGALS1 (galectin 1)
- RPS9 (ribosomal protein S9)
- RPL15 (ribosomal protein L15)
- RPL19 (ribosomal protein L19)
- GUK1 (guanylate kinase 1)
- CISD3 (CDGSH iron sulfur domain 3)
- MYL12B (myosin light chain 12B)
- GGT1 (gamma-glutamyltransferase 1)
- RPL35 (ribosomal protein L35)
- PFDN5 (prefoldin subunit 5)
- UQCR11 (ubiquinol-cytochrome c reductase, complex III subunit XI)
- RPL18A (ribosomal protein L18a)
- PHPT1 (phosphohistidine phosphatase 1)
- TRMT112 (tRNA methyltransferase activator subunit 11-2)
- PRDX5 (peroxiredoxin 5)
- NDUFB11 (NADH:ubiquinone oxidoreductase subunit B11)
- IFI27L2 (interferon alpha inducible protein 27 like 2)
- RPS15 (ribosomal protein S15)
- RPL10A (ribosomal protein L10a)
- KRTAP3-1 (keratin associated protein 3-1)
- CHMP2A (charged multivesicular body protein 2A)
- GSTO1 (glutathione S-transferase omega 1)
- IFITM3 (interferon induced transmembrane protein 3)
- COX6B1 (cytochrome c oxidase subunit 6B1)
- RNF181 (ring finger protein 181)
- NNMT (nicotinamide N-methyltransferase)
- RPS19 (ribosomal protein S19)
- RPS15A (ribosomal protein S15a)
- SMIM29 (small integral membrane protein 29)

Decreased expression (14):
- COL1A1 (collagen type I alpha 1 chain)
- EHMT1 (euchromatic histone lysine methyltransferase 1)
- LRPAP1 (LDL receptor related protein associated protein 1)
- CLU (clusterin)
- MRTFB (myocardin related transcription factor B)
- EEF2 (eukaryotic translation elongation factor 2)
- PROCR (protein C receptor)
- PKM (pyruvate kinase M1/2)
- RAB43 (RAB43, member RAS oncogene family)
- KPNB1 (karyopherin subunit beta 1)
- TIAM2 (TIAM Rac1 associated GEF 2)
- MOB3C (MOB kinase activator 3C)
- VGF (VGF nerve growth factor inducible)
- ZFYVE27 (zinc finger FYVE-type containing 27)

Link: https://pubchem.ncbi.nlm.nih.gov/compound/5311318
